LJP005 A549 24H-CGP-60474-0.04
Homo sapiens, Enrichr library LINCS L1000 Chem Pert

Set type: genes differentially expressed after treatment with a drug or compound
Resource: https://clue.io/

Up-regulated or higher (17):
ESR1, RGS1, IGFBP7, ENO2, LAMC2, SLC1A4, PPIF, SRGN, RPP38, PLAC8, CCL2, TMEM100, PMAIP1, ABCC5, TIPARP, FOSL1, CCP110

Down-regulated or lower (64):
LTBP1, TUBA1A, NTS, SELENBP1, KCNJ15, HOXC10, GATM, PTP4A1, SNAP25, ASS1, FST, TUBA4A, FGA, TFPI, CA12, ABCC3, FKBP1B, CD24, AQP3, QPCT, GALC, INPP4B, APOD, CXCL5, GRB14,
APOH, SLC4A4, GAP43, LXN, S100P, SLC16A4, PLAAT4, TSPYL5, PLIN2, IL1R1, TMX4, NUPR1, SLC2A3, ANXA4, ATF4, LITAF, CDH3, COL5A2, CD59, KCNJ16, POSTN, G0S2, ZBTB18, SATB1, ACTG2,
CHI3L1, TBCB, TESC, FGB, DBI, RARRES1, ORM1, FXYD2, NGRN, NFIB, C5, NR2F1, AGT, BAMBI
